Organism: Mus musculus
Source: Enrichr library RummaGEO DrugPerturbations 2025
Set type: genes differentially expressed after treatment with a drug or compound
Resource: https://rummageo.com/

Up-regulated or higher (960):
Casp6, Ndfip1, Itch, Polr3e, Acat1, Cfap68, Slc51a, Cfap126, Naga, H2az1, Arhgef16, Blmh, Hoxd9, Sdhaf1, Rps6, Irx2, Emc7, Fzr1, Lrrc58, Prcp, Tmed7, Micos10, Cyc1, Guk1, Mrpl46,
Rab11fip3, Cln6, Rps23, Ciao1, Hmgcl, Immt, Slc39a5, Ctsl, Mgat4b, Rras2, Rpl34, Rpl19, Pdxk, Sars1, Slc6a18, Elovl7, Parl, Polr1c, Tomm70a, Tmem231, Tst, Sec14l3, Ndufb9, Slc48a1, Wfdc2,
Fgfbp1, Slco4c1, Slc5a9, Fbxo7, Aqp1, Psmb5, Sestd1, Pla2g12a, Ptpa, Alkbh6, Cox4i1, Tmem127, Ttc22, C1qtnf12, Ndufa8, Cct3, Bdh2, Bdkrb2, Rpl18, Rps28, Mat2b, Hmx2, Itpr1, Sqstm1, Ppa2,
Ivns1abp, Mccc1, Rab3ip, Agps, Mib1, Pepd, Itprid2, Peds1, Trappc6a, Gipc2, Itfg1, Jkamp, Thnsl2, Snx7, Fads3, Ppat, Rpl7a, Taok1, Polr2l, Ubr7, Atp5mg, Trim63, Marveld3, Erlec1, Spmip3,
Eps8l3, Lrpap1, Mcrip1, Acadm, Timm13, Retreg2, Map1lc3b, Flrt1, Arg2, Clybl, Cfap298, Kcne1, Slc6a19, Acad8, Pigq, Trappc2l, Vdac1, Fermt1, Cox8a, Aqp3, Tinag, Slc22a13, Thoc7, Chmp1a, Cox7a2,
Lrba, Cltb, Slc6a20b, Slc25a30, Hadh, Ndufa2, Cds1, Cyba, Gsto1, Suclg1, Slc1a1, Rpl17, Cox14, Slc4a4, Slc44a4, Ilf2, Atp6v1d, Treh, Nedd8, Unc50, Mchr1, Ggt1, Tnn, Slc9d1, Prr5,
Coa6, Atp6v1b1, Gkap1, Rhcg, Sord, Mtch1, Cox6c, Hook1, Fzd4, Banf1, Hsd11b2, Irak1bp1, Kidins220, Galnt18, Pmpcb, Vps26b, Pebp1, Arpc4, Tmx1, Sdhb, Plscr2, Eif3f, Eif3e, Cnksr1, Cldn7,
Atp6ap1, Slc3a1, Ndufb6, Clba1, Esd, Chchd1, Vdac2, St13, Spink8, Rcan1, Ctsh, Fkbp4, Dctn3, Tnfsf15, Kif3b, Grpel1, Glis3, Ptges2, Cebpzos, Mrpl55, Slc25a48, Ndufa13, Timm17b, Hoxd10, Tmed10,
Ptgfr, Armc12, Myo7b, Pdzk1ip1, Rheb, Atp5mc3, Mlycd, Erlin2, Grsf1, Trpt1, Cox6a1, Anapc7, Atp5mk, Tmed4, Mapk13, Galnt11, D630045J12Rik, Gprc5a, Lypla1, Rbm11, Park7, Slc9a3, Romo1, Cd164l2, Klhdc7a,
Eif2s2, Gabarap, Higd2a, Ap1m2, Pgap6, Ccpg1, Tesk2, 2510039O18Rik, Atp5f1a, Syap1, Atp5f1d, Iscu, Cdkn1a, Acad9, Rgl1, Rpl24, Txn2, Dhrs7b, Ascc1, Tns1, Slc25a11, Tmem229a, Rrp7a, Suclg2, Emx2,
Qng1, Misp3, Olfm3, Klf9, Fau, Rps3, Chst7, Mettl9, Ndufa9, Slc5a11, Lad1, Coasy, Mrpl20, Ranbp1, Nme5, Pawr, Vil1, Sypl1, Usp2, Fkbp5, Trnau1ap, Ca2, Rab5c, Tmbim6, Srd5a3,
Galnt14, Rnf183, Ttll10, Eif3k, Timm17a, Lgmn, Tmcc3, Slc17a1, Ankrd42, Gcnt1, Gpr107, Trappc4, Ddx1, Bcl2l1, Eif1ax, Lrrc41, Smpd1, Pes1, Nfs1, Klhdc9, Pink1, Usp43, Ndufv2, Prkag1, Msra,
Pdcd6, Msrb1, Ndufaf2, Psmb1, Rest, Ctsf, Nox4, Cct5, Etf1, Aco2, Cpt1a, Sim1, Gtf2h5, Rps14, DEFB116, Syngr2, Srp9, Actr2, Atp6v0c, Tubb4b, Chpt1, Renbp, Alpl, Ghrl, Eef1b2,
Acox3, Irx1, Oxgr1, Galk1, Atp6v1g3, Kctd1, Cisd1, Anapc13, Nphp1, Oard1, Exoc8, Ldhd, Dld, Glrx3, Kcnj1, Cd63, Atp6v1c2, Hpdl, Plaa, Piezo1, Chrdl2, Ergic3, Sdha, Prr35, Brk1, Bpnt1,
Fcgrt, Pip4k2c, Cldn8, Muc20, Ppib, Ogdh, Srpra, Tsc22d1, Slc3a2, Gatb, Lap3, Plek2, Rps19, Ugt3a1, Rtcb, Cox5a, Ddb1, Hspa9, Vta1, Prelid1, Degs2, Ppif, Psmc1, Enpp6, Yipf3,
Scand1, Slc6a8, Cda, Ddn, Lgals3bp, Dzip1l, Lactb2, Ntn4, Hmgb1, Per1, Tollip, Hint1, Erp29, Tacr1, Atp5po, Tmem171, Glb1l2, RNASET2, Scamp2, Guca2b, Aldh9a1, Uck1, Slc26a4, Sun3, Psmc3,
Atrnl1, Wnk4, Folr1, Aif1l, Fxyd4, Pex7, Gas6, Acsf3, Auh, Vwa2, Coa8, Ndufa1, Plekhf2, Rpl9, Slc34a1, Clic1, Rpl13, Aco1, Pax2, Ufm1, Mapk1, C1qbp, Dcxr, Rps13, Kl,
Prdx2, Mrpl9, Glud1, Gss, Vapa, Pkd2, Bckdk, Rps25, Lsm4, Spink1, Coa3, Rhod, Tbc1d1, Psma7, Cstb, Efna4, Tacstd2, Aqp2, Cox5b, Hmgb3, Polr2j, Aldh6a1, Sgms2, Arfgef1, Smim7,
Timm29, Cyp24a1, Mpv17l2, St8sia6, Sqor, Acadvl, Atp6v1f, Cldn4, Klhl14, Ndufa6, Klhdc1, Prkcz, Ankmy2, Akr7a5, Ush1c, Bmp6, Mrps35, St6galnac2, Cln5, Enpp2, Hnf4g, Degs1, Gm2a, Coq9, Akr1a1,
Chchd2, Ppp2cb, Vps35l, Sema4b, Churc1, Mfsd6l, Chmp3, Arhgap24, Man1a, Sypl2, Card14, Fuca2, Agpat3, Ankib1, Nt5c, Timm8b, Mrpl48, Ubxn1, Tmem59, Ncbp2as2, Ak6, Sys1, Gcsh, Emx1, Atp5mc1,
Dad1, Rps6ka6, Rps24, Ndufb3, Dera, Selenof, Slc52a2, Lrrc19, Spint2, Plpp2, Slc19a3, Qdpr, Tmco1, Bsnd, Tspan9, Clcn5, Cpeb4, Atp5pb, Scnn1b, Nus1, Hoxb2, Ufc1, Rps8, Ttc36, Atpaf1,
Spp1, Pdk2, Tmed3, Rab1b, Mgat1, Mogat1, Tpd52, Cox7c, Rab8a, Khdrbs1, Mogat2, C1qtnf4, Spint1, Selenot, Slc67a1, Tmigd1, Acad11, Fxyd2, Uqcrc2, Ndufs4, Myo15b, Tmem213, Gng12, Eny2, Mat2a, Pax8,
Fuca1, Hoxc9, Itgb5, Sim2, Ndufs5, Malrd1, Pgap3, Vps29, Hyal2, Slc5a1, Cldn2, Pnp, Atp5f1e, Slc5a8, Cox7b, Ech1, Arl3, Txndc17, Clrn3, Bnip3, Fbxl3, DYNLT2, Micos13, Fkrp, Cryl1,
Anxa7, Ndufv1, Erlin1, Lamp2, Smu1, Lrrc66, Alg5, Znrf2, Chchd3, Rnf34, Tgm2, Idh3b, Cltrn, Hsf2bp, Gde1, Hsbp1, Samm50, Ddrgk1, Aass, Cgref1, Sar1b, Evc2, Herc3, Rps15, Ptgr2,
Fundc2, Tomm20, Clptm1, Bst1, Rack1, Uxs1, Tmprss2, Rps16, Ints2, Gpd1l, Ndufb5, Them6, Otub1, Gatd3a, Slc22a6, Galns, Elof1, Adh5, Anxa11, Rps21, Kremen2, Dbi, Rpl11, Cript, Ncoa4,
Abhd14b, Smim24, Tmem174, Wwc2, Hibch, Ldha, Pef1, Rwdd2b, Tufm, Galc, Atp6v0a4, Cgnl1, Galnt3, Ndufb2, Mmadhc, Map3k15, Commd5, Ovol1, Blvra, Eif4g2, Eci1, S100a10, Tprn, Phb1, Rps2,
Ndufb11, Rer1, Cdh16, Atox1, Cdhr2, Glod4, Ndufb10, Zdhhc5, Cabcoco1, Slc5a2, Ndufab1, Alg10, Mcfd2, Lif, Ube2d2a, Dlec1, Nrtn, Btf3, Ndufa10, Hibadh, Foxi1, Ndufb8, Lage3, Amn, Rapgef3,
Trdmt1, Polr2g, Galm, Rbpms2, Mrpl27, Cndp1, Bphl, Slc25a5, Gpx3, Rps7, Serbp1, Slc19a1, Ccnd3, H2aj, Pccb, Mrps23, Dele1, Myo1c, Ca12, Wsb2, Oaz2, Yipf5, Tm2d2, Apmap, Cystm1,
Opa3, Vamp8, Ubiad1, Bsg, Fam151a, Sdf2, Atp6v1c1, Sdf4, Yif1a, Bckdha, Ankrd13c, pc, Tmem237, Gpc4, Ppp1ca, Hoxd4, Mpped2, Rnasek, Ndfip2, Aqp11, Got2, Mrps18c, Hoxb7, Psmd13, Pln,
Eif5a, Ppp1r14d, Tex264, Tmem192, Gpx4, Fgf1, Fut8, Fbp1, Hemk2, Rps10, Tmbim4, Cct2, Arhgef38, Tomm22, Oxct1, Iars2, Lamc2, Fis1, Pfdn5, Rps17, Nnt, Fnta, Ddx6, Retsat, M6pr,
Ift57, Mcat, Cisd2, Psmd3, Dolk, Mrps14, Slc30a2, Uqcrc1, Uqcc1, Lmo7, Urgcp, Acads, Coxfa4, Vill, Nsmce4a, Atp1b1, Kcnj16, Cubn, Mrps24, Qars1, Rpl18a, Tldc2, Mrpl12, Aadat, Erich2,
Itgav, Ndufs6, Nudt19, Suds3, Dcaf10, Zfp24, Cldn16, Mtfr1, Atp5f1b, Slc5a12, Asb9, Hif1a, Triap1, Psme4, Apoo, Ptdss2, Csrp2, Dao, Svopl, Cct7, C1galt1c1, Rpl23a, Cnpy2, Adhfe1, Atp5mf,
Prdx5, Decr1, Glod5, Mdh1, Acp1, Tmem208, Paqr5, Atp6v0d1, Pttg1ip, Acox1, Enpp1, Prdx3, Radx, Slc34a3, Spag9, Slc35e4, Lama5, Tceal9, Ezr, Kdelr1, Tmed6, Hoxa10, Swi5, Epn3, Aqp6,
Tpi1, Mpdu1, Etfb, Neurl1a, Tef, Rps9, Mrpl10, Ildr1, Mlf2, Pcca, Stc1, Cobll1, Atp6v1e1, Pop5, Lrp10, Atp2c1, Ociad1, Retreg1, Tcn2, Rbm3, Mtarc2, Patj, Hoxa11, Rtraf, Fmr1,
Dstn, Sdhc, Gprc5c, Mrpl13, Emc2, Mrpl17, Nabp1, Cyp7b1, Aig1, Itpa, Stard8, Mep1a, Psmb4, Osbpl9, Prdx1, Ythdf2, Snx9, Tuft1, Tmem61, Tm7sf3, Nceh1, Eapp, Mcur1, Ndufs2, Tmem106b,
Nucb1, Emc6, Cyp4b1, Echs1, Ormdl1, Rxylt1, Atp5if1, Erich4, Tomm5, Psma6, Yes1, Hdhd2, Cdc42se1, Sec11a, Sri, Lrp2, Slc2a5, Ap2m1, Tmem178, Cmpk1, SERHL2, Gck, Aamp, Iah1, Spcs1,
Glb1, Dmxl1, Jagn1, Cndp2, Mrps26, Scnn1g, Rnf7, Ugp2, Rpl3, Atp1a1, Nifk, Ndufa7, Ubxn10, Eif1ad, Myh7b, Mrpl41, Uqcr10, Cnih1, Napsa, Wdr72, Ctnna1, Vnn1, Impdh2, Ndufc2, Edn3,
Folh1, Slc14a2, Cmbl, Usp5, Kars1, Tmem33, Tmed2, Cyp20a1, Ndrg1, Pdzk1, Psmd8, Uqcrh, Ogfod3, Tmem139, Med22, Slc7a9, Dab2, Plpbp, Cryz, Emc3, Macrod1, Pnpla8, Atp5mj, Smdt1, Wls,
Atp5f1c, Szrd1, Lgr4, Stx7, Susd3, Ppie, Cops6, Mdh2

Set: GSE210655 1 V 0 CISPLATIN MOUSE
Study: GSE210655
